Doxycycline-1000 mg/kg in Water-Rat-Liver-3d
Rattus norvegicus, Enrichr library DrugMatrix

Set type: genes differentially expressed in rat or human cells and tissues after a compound
Resource: https://ntp.niehs.nih.gov/drugmatrix/

Up-regulated or higher (359):
Sult1a1, Rab17, Rpl21, Osbpl9, Sds, Mvd, Atp5f1c, Eef1b2, HSD3B, Tcp1, Ifrd1, Nr1i2, Lipc, Fam162a, Ctdsp1, Katnbl1, Ppp1r3c, Gck, St3gal6, C4bpa, Cops9, Rnaset2, Depp1, Adh1c, Cisd1,
Cnot10, Rcl1, Kmo, Herpud1, Rpl23, Cdkn1a, Serpina10, Zfp260, Fth1, Hsd17b10, RGD1565157, Fdft1, Gc, Acss2, Ahcy, Hprt1, Slpi, Jup, Rpl12, Cpt1a, Stbd1, Pld2, Tm4sf4, F5, Pnpla2,
Alas1, Tgoln2, Adi1, Cdv3l1, Cyp1a2, Hmga2, Ywhah, Rpl10, Nrbp2, Gk, Idi1, Crmp1, Tmem150a, Hmgcr, Fmo5, Acox1, Echdc1, LOC120102456, F10, Slco2b1, Acsl4, Alb, LOC120101643, Nudt4, Lurap1l,
Bckdhb, Arl8b, Cept1, Cdc42ep4, Cltc, Nsdhl, Ehhadh, Tfrc, Kcna2, Os9, Plpp3, Rpl32, Asic3, Npc2, Mgat1, Nop53, Dusp2, Sod1, Abhd8, Mat1a, Irf7, Acaa1b, Igfbp2, Crot, C1s,
Plbd1, Tprg1l, Cpn1, Trap1, Ghdc, Ube2l6, Pts, Hnrnpm, Abcc6, Spp2, Fetub, Pah, Cp, Aspg, Glyatl2, Swi5, As3mt, Asxl1, Vdac2, Ces1e, Ctbs, Copa, Uqcrh, Msrb1, Vtn,
Eef2, Cpq, Cebpa, Psmb3, Psme1, Clk4, Serpina11, C1qc, Btbd1, Il6r, Tst, Pck1, Cldn3, Serpini2, Tob2, Slc38a4, Prkd3, Fgf9, Rps11, Azgp1, Ndufv2, Pold4, Tars1, Npm1, Adora3,
Mrps5, Msmo1, Atp5mf, Polg2, Cd74, Adhfe1, Rps6, Pecr, Cyp4f6, Zfp354a, Ppp4r3a, Bola1, Srsf5, Lsr, Cd14, Sdc2, Cyp2c6, Zfp189, Atp5f1a, Mfsd2a, Itih4, Abhd14b, Apoa1, Rbm8a, Enc1,
Cyp2e1, Ndufa3, C4bpb, Dgat2, Pkdcc, Txnip, Insig2, Prodh1, Atp1b1, Sdf4, Klf15, Hmgb1, Ak2, Srd5a1, Adra1b, C1qb, Smpdl3a, Serpind1, Fads1, Tsku, Dcxr, Crat, Wbp2, Rapgef5, Egln1,
Pcbp1, Kat2b, Cth, Ankrd13c, Abi1, Glul, Samm50, Naxd, Mrps35, Stard10, Pnrc1, Proc, Mrpl14, Selenbp1, Per1, Nptxr, Cpb2, Mpnd, Psmb4, Lrp1, Fh, Ndufb7, Shmt2, Nupr1, Ptcd3,
Vmp1, Ftcd, Serpina7, Apoa2, Adra2b, Retreg1, G6pc1, Serpina3n, Cops4, Rbm39, Copb2, Apcs, Rrp7a, Faap24, Usp2, Dram2, C3, Decr1, Hadh, Ei24, Ghr, Rnf139, Fbxw5, Serping1, Pdia3,
Gstt3, Lss, Cyp2a2, Col18a1, Psmd2, Tmem14c, Upb1, Cmbl, Slc40a1, Rida, Rpsa, Tbca, Cyp7a1, Hmgcs1, Cbs, Hnrnpk, Cyp51, Ebp, Wbp1l, Nr1h3, Cdip1, Nlgn2, Ang, Popdc2, Slc27a2,
Glod5, Rnd2, Snrnp25, Pmvk, Nit2, Plg, Apoc1, LOC679725, Stac3, Ctsl, Tm9sf2, Akr1c14, Sar1b, Cyp2c22, Sirt5, Mmp2, Ugdh, Slc38a2, Rab5if, Zfand6, Pbld1, Perp, Psmb10, Vps51, Fabp1,
Acox2, Hexa, RGD1309362, Ece1, Avpr1a, Grhpr, Fads2, Hrg, Rnase4, Tat, Psme4, Cyp3a23-3a1, C1qa, Dapk1, Tsc22d3, Ebpl, Etfb, Pgap6, Yipf1, Lcat, Tmem176a, Ndufa5, Diaph1, Dpyd, Rnf130,
Zfp638, Lrp11, Erlin1, Psma4, Rbis, Itih3, Tln2, UGT1A6, Aldh6a1, Nit1, Cfi, Pxmp2, Use1, Aldh3a2, Mgmt, Ptpn21, Tmt1a, Rps3a, Lamp1, Sult2a1, RGD1564906, Eif3h, Gsta2, Uox, Apoa5,
Klkb1, Papss2, Prodh2, Gsta3, Rbp1, Psma2, Sc5d, Tmem183a, Dmgdh

Down-regulated or lower (241):
Acaa2, Acad8, Acadl, Acadm, Acat1, Acsl1, Adipor2, Auh, Akr1a1, Akr1d1, Akr7a3, Alas2, Amacr, Aox1, Apoe, Araf, Arf5, Arhgef19, Asgr1, Asgr2, Atp5mc1, Atp5mc2, Atp5mc3, Atp5po, Atp6ap2,
Baat, Bkgd, Bri3, Bsg, Bzw1, C1qbp, C9, Ca3, Calm2, Cavin3, Cdc42, Cdk1, Cela1, Ces1c, Cib2, Cideb, Cisd3, Clcn1, Cmpk1, Coa5, Col4a1, Comt, Cope, Cox5a, Crem,
Crym, Csad, Csrp1, Ctsc, Cxxc5, Cyb5a, Cycs, Cyp2c11, Dctpp1, Ddc, Derl1, Dhrs1, Dhtkd1, Dio1, Dnaja2, Dnajc3, Dpagt1, Dpm2, Dpys, Dus1l, Dusp7, Eif2s2, Eif5, Ephx1, Erp29,
Ethe1, Fasn, Fbxo9, Fgb, Fkbp11, Fkbp1a, Fmo1, G0s2, Gabarap, Gamt, Gbe1, Gchfr, Gckr, Gclm, Gdi2, Gfm1, Gjb1, Gne, Gnmt, Gnpnat1, Gstm1, Gstp1, Gucy1b2, Haao, Hacl1,
Hadhb, Hao2, Hsd17b2, Hsd3b7, Hspa5, Hspa8, Hspe1, Ibsp, Icam1, Id2, Id3, Immt, Itpa, Khk, Kmt2b, Lage3, Lamp2, Ldha, Ldhal1, Lman1, LOC100125365, Mag, Manf, Maob, Map2k5,
Mcee, Mdh2, Mepce, Mgst1, Micos10, Mif, Mpst, Mrfap1, Mrpl17, Mrpl28, Mrpl53, Mrps23, Mrps7, Mterf4, Ndufb8, Nedd8, Nipsnap1, Nme2, Nnt, Notch2, Nrep, Orm1, Osgin1, Otc, P4hb,
Pabir1, Pccb, Pdia4, Pfdn1, Pfdn5, Pgam1, Pgk1, Pgrmc1, Phlda3, Pigr, Pklr, Pmpca, Pnrc2, Pon1, Ppa1, Ppif, Prdx1, Prdx2, Prph, Psma6, Psmb7, Psmg1, Pttg1ip, Rab38, Rack1,
Ran, Rarres2, Rcbtb2, Retsat, Rexo2, Rnls, Rpl39, Rps10, Rps20, Scp2, Sdf2l1, Sdhb, Sec11a, Sec11c, Sec22b, Selenof, Selenop, Selenow, Sephs2, Serp1, Serpina3c, Serpina3m, Sert1, Slc19a2, Slc25a3,
Slc25a30, Slc37a4, Slc39a4, Slc7a9, Slco1a1, Smad5, Smim14, Smpd1, Snw1, Sorbs2, Sparc, Spc24, Sptbn1, Ssr2, Stmn1, Stt3b, Sult1e1, Tacr1, Tmed2, Tmed7, Tmed9, Tmem205, Tmem50a, Tnfrsf9, Tpt1,
Tsc22d1, Tspan12, Txn1, Ube2b, Ubl4a, Ufsp2, Ugt2b15, Uqcc2, Urah, Urod, Uso1, Vkorc1, Vps25, Vps29, Wfdc2, Zfp36l1
